Gene list: Fedratinib (hydrochloride hydrate)_CFPAC-1
Species: Homo sapiens
Database: Harmonizome dataset Tahoe Therapeutics Tahoe 100M Perturbation Atlas
Description: Fedratinib (hydrochloride hydrate) perturbation in CFPAC-1 cell line (Tahoe Therapeutics)
Set type: drug perturbation
Association: gene-drug perturbation associations by differential expression of gene following drug perturbation
Measurement: gene expression by RNA-seq

Increased expression (100):
ACTG1 HSP90B1 ASPH HSP90AB1 SDC4 MYL6 TMSB4X PABPC1 APP LOC112694756 POTEF MT1X AHNAK SPAG9 HNRNPA1 ENO1 KRT8 PTMA AKAP13 HSPA5 NPM1 APLP2 ATP1B1 PCBP2 SPTBN1
CANX PLAU BZW1 SCD P4HA1 PGK1 CCNY OGA EZR PPP1R15A INSIG1 TPM3 ANXA2 RPLP0 SFTPA2 LDHA PJA2 P4HB ADAM9 CALR MYH9 LAMB3 GPRC5A DNAJC5 ARL6IP1
SAMD4A SLC2A1 CD55 ALCAM TSC22D2 VIM WIPF2 SYNE2 SEC23A S100A6 NPEPPS RBPJ PTTG1IP SRP54 WWTR1 ANXA1 EMP1 HDLBP PEG10 HLA-C RAB1A RAP2B PFKFB3 CCNL1 DSPP
SLC5A3 CLIP4 SPDYA DHX15 IQGAP1 RPL4 PDIA4 EEF2 EIF1 RLF MYO5B FNIP1 DST CYP51A1 C12orf75 CD46 HMGB2 EIF4B LASP1 DSCAM EIF4A2 VMP1 PICALM EIF3A WDR45B

Decreased expression (100):
- TMSB10 (thymosin beta 10)
- HLA-B (major histocompatibility complex, class I, B)
- ISG15 (ISG15 ubiquitin like modifier)
- IFI27 (interferon alpha inducible protein 27)
- ERO1A (endoplasmic reticulum oxidoreductase 1 alpha)
- ERRFI1 (ERBB receptor feedback inhibitor 1)
- STAT1 (signal transducer and activator of transcription 1)
- NAMPT (nicotinamide phosphoribosyltransferase)
- SP100 (SP100 nuclear body protein)
- PARP14 (poly(ADP-ribose) polymerase family member 14)
- APOL1 (apolipoprotein L1)
- MX1 (MX dynamin like GTPase 1)
- IFI6 (interferon alpha inducible protein 6)
- FNDC3B (fibronectin type III domain containing 3B)
- RNF213 (ring finger protein 213)
- ADAM28 (ADAM metallopeptidase domain 28)
- IFIT3 (interferon induced protein with tetratricopeptide repeats 3)
- NDRG1 (N-myc downstream regulated 1)
- RPS29 (ribosomal protein S29)
- MX2 (MX dynamin like GTPase 2)
- MAML2 (mastermind like transcriptional coactivator 2)
- S100A10 (S100 calcium binding protein A10)
- PLAT (plasminogen activator, tissue type)
- IRAK3 (interleukin 1 receptor associated kinase 3)
- RPS2 (ribosomal protein S2)
- IFITM3 (interferon induced transmembrane protein 3)
- SERPINA1 (serpin family A member 1)
- PMP22 (peripheral myelin protein 22)
- ZFP36L1 (ZFP36 like 1 zinc finger CCCH-type)
- RPS23 (ribosomal protein S23)
- IFI16 (interferon gamma inducible protein 16)
- EIF2AK2 (eukaryotic translation initiation factor 2 alpha kinase 2)
- IFITM1 (interferon induced transmembrane protein 1)
- LCN2 (lipocalin 2)
- ITGB1 (integrin subunit beta 1)
- HMGA1 (high mobility group AT-hook 1)
- CDCP1 (CUB domain containing protein 1)
- FOSL1 (FOS like 1, AP-1 transcription factor subunit)
- RPS24 (ribosomal protein S24)
- DDX60L (DExD/H-box 60 like)
- OSMR (oncostatin M receptor)
- RPL31 (ribosomal protein L31)
- RPL9 (ribosomal protein L9)
- RPL37A (ribosomal protein L37a)
- SPATS2L (spermatogenesis associated serine rich 2 like)
- RAD51B (RAD51 paralog B)
- CALM2 (calmodulin 2)
- CP (ceruloplasmin)
- TFPI (tissue factor pathway inhibitor)
- WSB1 (WD repeat and SOCS box containing 1)
- AP2B1 (adaptor related protein complex 2 subunit beta 1)
- PKM (pyruvate kinase M1/2)
- VEGFA (vascular endothelial growth factor A)
- MMP7 (matrix metallopeptidase 7)
- HLA-A (major histocompatibility complex, class I, A)
- NUMB (NUMB endocytic adaptor protein)
- EFNA5 (ephrin A5)
- IFIH1 (interferon induced with helicase C domain 1)
- C3 (complement C3)
- CSNK1A1 (casein kinase 1 alpha 1)
- BBX (BBX high mobility group box domain containing)
- EGR1 (early growth response 1)
- SLC25A37 (solute carrier family 25 member 37)
- SAMD9 (sterile alpha motif domain containing 9)
- DDX60 (DExD/H-box helicase 60)
- KIAA1217 (KIAA1217)
- TM4SF1 (transmembrane 4 L six family member 1)
- IER3 (immediate early response 3)
- TMC5 (transmembrane channel like 5)
- BRD2 (bromodomain containing 2)
- MAP4K4 (mitogen-activated protein kinase kinase kinase kinase 4)
- ADAR (adenosine deaminase RNA specific)
- IFIT2 (interferon induced protein with tetratricopeptide repeats 2)
- TBL1XR1 (TBL1X/Y related 1)
- LAP3 (leucine aminopeptidase 3)
- SGPP2 (sphingosine-1-phosphate phosphatase 2)
- ZMYND8 (zinc finger MYND-type containing 8)
- SERPINB1 (serpin family B member 1)
- MAP3K5 (mitogen-activated protein kinase kinase kinase 5)
- BRIP1 (BRCA1 interacting DNA helicase 1)
- TBC1D22A (TBC1 domain family member 22A)
- INPP4B (inositol polyphosphate-4-phosphatase type II B)
- SLCO4A1 (solute carrier organic anion transporter family member 4A1)
- RPLP1 (ribosomal protein lateral stalk subunit P1)
- CNRIP1 (cannabinoid receptor interacting protein 1)
- RUNX1 (RUNX family transcription factor 1)
- RPS17 (ribosomal protein S17)
- RRBP1 (ribosome binding protein 1)
- STRN3 (striatin 3)
- IFI44L (interferon induced protein 44 like)
- IGFBP3 (insulin like growth factor binding protein 3)
- RPL38 (ribosomal protein L38)
- IFI44 (interferon induced protein 44)
- BABAM2 (BRISC and BRCA1 A complex member 2)
- RIGI (RNA sensor RIG-I)
- NABP1 (nucleic acid binding protein 1)
- RSAD2 (radical S-adenosyl methionine domain containing 2)
- ZNFX1 (zinc finger NFX1-type containing 1)
- SLC38A2 (solute carrier family 38 member 2)
- IRF2BP2 (interferon regulatory factor 2 binding protein 2)
